# ATF3

Organism: Homo sapiens
Source: Harmonizome dataset LINCS L1000 CMAP CRISPR Knockout Consensus Signatures
Set type: gene perturbation
Association: gene-gene associations by differential expression of gene A following perturbation of gene B
Measurement: gene expression by L1000 assay

activating transcription factor 3. This gene encodes a member of the mammalian activation transcription factor/cAMP responsive element-binding (CREB) protein family of transcription factors. This gene is induced by a variety of signals, including many of those encountered by cancer cells, and is involved in the complex process of cellular stress response. Multiple transcript variants encoding different isoforms have been found for this gene. It is possible that alternative splicing of this gene may be physiologically important in the regulation of target genes. [provided by RefSeq, Apr 2011] (NCBI Entrez Gene Database, 467)

Increased expression (249):
HSPB1, HERPUD1, RHOB, S100P, S100A9, HS2ST1, SLC39A8, SAT1, GPRC5A, ISG20, H1-2, SERPINA1, STXBP2, S100A8, MT1X, MT1G, TNFSF10, IFI27, CAMK2N1, CLEC2B, MT1H, CA12, EVI2A, ALDH1A1, TPD52L1,
MT2A, ANXA1, CSTA, LXN, MT1F, H2AC8, CD9, EMX2, CLDN10, S100A12, H2BC5, SLC31A2, GJA1, EAF2, LCN2, SCGB2A1, HSPA1A, MT1HL1, DNAJB9, ARPP19, NEBL, SPOCK1, ARHGEF3, HSPA6, BCL2A1,
CDKN1A, ATF3, MAP7, INHBA, CHST15, SRGN, SCNN1A, CTBS, CASP7, TLR4, SSBP2, H2AC6, GOLT1B, CXCL10, CA2, KCNJ15, SLPI, APOC1, PCP4, MNDA, LTF, PMAIP1, ALCAM, SAMSN1, MMP7,
CXADR, ADM, MRPL40, SERPINB2, UQCRH, PRKACB, PLIN2, SMURF2, BAMBI, CYBB, TIMM9, MICB, GSTO1, CLU, KRT23, TACSTD2, SLC1A1, TSPAN1, MYO1C, HSPE1, TPM4, NAT1, ACOT13, PLOD2, CD69,
F2RL1, GALNT1, ADAMDEC1, FPR1, MAP1LC3B, PTP4A1, SLC17A3, FCGR2A, IL6ST, ZNF91, MRPL13, BLNK, CXCL11, MRPL18, KRT18, SOD2, MCTP1, CFB, FCN1, PLAAT4, TGFA, EBAG9, NEU1, CD14, CPM,
CCL20, APOBEC3A, CYP1B1, VCAM1, UBE2L6, MT1M, NNMT, DDIT3, CD74, ANXA3, SEC62, CD55, FAM107A, HSD11B2, RBM34, RNF167, C5AR1, CGRRF1, ADIRF, H2AC25, PPP1R15A, GCH1, SGK1, BTK, CST1,
QPCT, IL15, PPP1R3C, KPNA4, MMP11, CXCL8, KRT6A, SLC15A2, EAPP, LY96, CLDN3, HSPH1, SAP30, MYO5A, PTBP3, UFD1, PDE8B, LZTS3, SNAP23, BMP4, TSC22D1, HLA-DMB, SP100, KLK10, LAMTOR3,
GLRX, EIF5A, PSMB9, COQ10B, GPR65, DEF8, RFK, KLHL24, SMPDL3A, C1orf54, ADPRM, ALOX5, CD52, SECTM1, TAP1, HSPA2, MAL, VAMP8, CXCL3, RIGI, ATG5, ERP44, GPSM3, GAD1, IFIT3,
RGS4, LYZ, LMO2, CYTIP, SCN3A, CD37, SELENOT, CSRP3, NMD3, CCDC59, KLF2, VSIG4, ZNF277, ERG, NCF2, CD163, MMP12, LIMS1, CTSS, ETNPPL, WAC, PLSCR1, PLXNC1, FZD6, LPAR6,
ACSM3, NT5E, ZNF430, SNRPB2, PSAP, MBD2, RRAS2, SNX10, PIK3IP1, CORO1C, YAF2, SH3GLB1, NUPR1, SLC44A4, MAGEH1, GADD45B, CD86, KYNU, BIRC3, CLDN7, PALM, ZNF165, SCEL, MYLIP

Decreased expression (250):
ADO, SPRED2, SEMA3C, NES, SOX11, XPO7, FIS1, PTN, SFRP1, ACTG2, SRPX, SYNM, EGR2, FMO2, SLIT2, PRDX2, SNX7, OGN, GNAS, RTN2, DPYSL3, MAT2A, LCP1, LPCAT1, PCOLCE,
PDGFRA, HK1, GOLGA8A, COL14A1, GPC3, EPB41L3, PBX3, NSD2, TRIO, MAB21L1, SPINK1, NCAM1, PLK1, ANK2, PRKDC, ARID4A, OBSL1, TMEM255A, TNC, NFATC3, SLC35E2B, TARDBP, VASH1, STEAP3, ATP2A2,
TUBB2B, ACTA2, PLCB3, TACC3, SNCA, SMARCA1, SPRY4, CEBPA, FNBP1, SLC75A1, AZGP1, PAFAH1B1, LGR4, IGFBP6, IL17B, PDZD2, SKP2, FXYD1, FSTL1, ITGB2, AKR1C2, DDR2, IGSF3, MYH11, TXLNA,
HNRNPA2B1, TNS1, TENT5A, SRSF6, LRRN3, GGA1, BEX3, SEMA5A, ADD1, EIF3B, NUSAP1, SEPTIN10, RET, PCGF3, COL4A5, HLA-DQA1, CNTNAP2, ANXA6, FBLN1, STK10, CAVIN3, CHD1L, GYG2, TUBB4B, FUS,
HAS2, SNX1, ELN, CROCCP2, PRC1, INTS3, FABP7, SRSF1, SFTPA2, APLP2, TENT4A, SPRY2, LMNB2, HNRNPA3, GYS1, REEP1, UBE2S, ACTC1, AKR1B10, COLEC12, LAMA2, MSL1, CEP15, CCNL2, TMCC2,
CH25H, COL16A1, BAHCC1, OXTR, TNKS, FHOD3, GSN, HPGD, ZBED5, MATN2, SKIC2, C14orf132, GSPT2, LUC7L3, GLT8D2, NAP1L4, NAV2, HMGN1, TBX3, CDH1, IL11RA, PDGFRL, HDAC1, HOXC6, AUTS2,
FOXM1, FXYD6, KCNN2, HNRNPAB, TNNI2, CALCA, DENND2A, ESPL1, MFAP4, KIAA0232, GSTT1, PLXNA1, TRRAP, FGG, IGF1, CENPF, NLGN4X, MPRIP, ARHGEF40, MCM7, HNRNPM, ITGA7, TMEM204, DPYSL2, PER3,
SORL1, SMTN, ZNF589, C2orf68, MAEA, ACKR1, ZBTB18, ZFHX4, PDE4DIP, SSPN, CDC20, ATP1A2, ZNF532, FILIP1L, FBLN2, PTP4A2, STUB1, DYNLL1, WNT5A, GSTA4, SRRT, IFT81, COL4A6, PACSIN2, JAM2,
CXCL12, MICALL2, KCTD3, IKBKE, TRMT5, PLCXD1, EHHADH, TIMP3, NCAPD3, NIBAN1, CHMP7, TUBB2A, DHRS1, P4HB, CHRDL1, FCER2, CD99, PCYOX1L, SELENOP, TTR, EPRS1, FLNC, FAM193A, DDX17, S100A10,
H2AX, PDGFD, SYCP2, AURKB, ACOT7, ESYT1, LHFPL6, SNRNP200, CRYBG3, DPT, MAP3K4, FBLN5, RAC1, CBX1, GAL, ACADVL, MAB21L2, SOHLH2, PEG10, ARPC1A, APOD, GET1, RNF4, CYP2A6, EIF4H

Link: https://ncbi.nlm.nih.gov/gene/467
